Gene set: BRD-K34332553_-666_A375_6.0_h_10.0_um
Species: Homo sapiens
Database: Harmonizome dataset LINCS L1000 CMAP Signatures of Differentially Expressed Genes for Small Molecules
Set type: small molecule perturbation
Association: gene-small molecule associations by differential expression of gene following small molecule perturbation
Measurement: gene expression by L1000 assay

Increased expression (13):
TSPAN7, IGFBP7, 1060P11.3, FLRT2, AKR1C1, CAST, NIBAN1, ATF4, RGCC, C6orf62, VEGFA, LEF1, MT1M

Decreased expression (13):
ADAMTS1 ADI1 BMI1 BST2 KRT14 KRT17 KRT6B METRN MMP7 PROM1 RBPMS TM4SF1 TMEM45A
